Gene set: CPD003 MCF7 6H-thonzonium bromide-10.0
Species: Homo sapiens
Database: Enrichr library LINCS L1000 Chem Pert
Set type: genes differentially expressed after treatment with a drug or compound
Resource: https://clue.io/

Up-regulated or higher (62):
LSM14A, SMNDC1, DSG2, ACO2, BATF, PTK2B, BNC2, FBXL6, ARID5B, FN1, TAF1A, CCDC59, IGF2R, DDX19A, BEND5, G3BP1, TRIM13, HK1, RRP1B, DYRK1B, DLGAP4, GREM2, ERGIC3, AMT, PNP,
C5, CD3G, BMP15, CA14, PRCP, ADH5, CACNG4, C11orf71, CBFA2T2, YME1L1, INVS, RAD50, GLP2R, HDGFL3, DYRK4, ABCA1, EIF1B, AMZ2, CRB1, GPR65, BECN1, DNAJB4, CARMIL1, CD7, AMDHD2,
HLA-DRA, PTPRF, JADE2, CYP2J2, DBP, SORBS3, CCND2, ZNF821, TERF2IP, H2BC4, DR1, CEP104

Down-regulated or lower (49):
AHCYL2, AK2, ALOX5AP, CA5BP1, CD163, CDKN2A, CEND1, CLN5, CTBP2, CTNNA1, DLGAP1, DOCK6, DPP4, EDEM3, EFNB1, FXYD7, HSPG2, IGFBP1, LOC220594, LONP2, MAPK13, MAPRE3, MELK, MIS18A, NISCH,
NPEPL1, OLFML2B, OR2W1, PAK4, PHKG2, PIK3R4, PLEKHJ1, PLPP1, POLR2B, PPIA, PRB1, PRPF18, PUM2, REEP4, RPA1, RREB1, SERPINE1, TBC1D1, TFAP2A, TNFAIP8, ZSCAN18, ZSCAN2, ZSCAN5A, ZSWIM1
